Organism: Homo sapiens
Source: CM4AI KOLF21J CRISPRi Gene Perturbation Atlas, Harmonizome

Up-regulated genes (273):
ABCD2, ACOX2, ACTR2, ADAM12, ADGB, ADI1, ADNP2, AICDA, AIFM3, AKAP14, AKR1C8, AOC1, AP1M2, ARHGAP36, ARHGAP6, ARHGDIA, ARHGEF33, ARPP21, ASIC3, ASTL, ATP13A4, AVPR2, BCL2L15, BMP3, BNIP5,
BTNL2, BTNL9, C10orf105, C1QTNF12, C1QTNF2, C22orf31, C2CD4B, CA5A, CACNA2D4, CARD16, CATSPER4, CBFA2T3, CCL5, CCN6, CCNI2, CCR4, CD200R1, CD5, CDKL4, CFAP47, CHD3, CHST5, CIB4, CLCA1, CLDN22,
CLEC14A, CSDC2, CSKMT, CTTNBP2, CWC27, CXCL13, CYSRT1, DAD1, DAND5, DAO, DAPK1, DEFB131B, DEPP1, DHRS2, DIO3, DIPK1C, DMP1, DRD2, DUOXA1, DUSP2, ECEL1, ECM1, EFS, ELOVL3, EMP2,
ENAM, EPHB3, EPHB4, EPPIN, F2, FADS6, FAM153A, FAM187B, FAM228A, FARSB, FBLL1, FFAR4, FGF4, FGR, FOXP2, FSHR, GABRB1, GADD45G, GDF9, GDPD3, GEMIN2, GET1, GFRAL, GH1, GJC2,
GLIS1, GLOD5, GLUD2, GOLGA7B, GPN3, GPR26, GPRASP3, GRAP, GRPEL1, GSG1, H4C11, HNF4G, HNRNPA3, HORMAD1, IFIH1, IGIP, IGSF6, INSYN1, IRX1, IRX3, ITGAM, ITPKA, IZUMO3, JMJD6, KCNA2,
KCTD3, KIAA2012, KLF5, KLHL33, KLLN, KMO, LAMB4, LAP3, LCN1, LGALSL, LIME1, LOC124901449, LONRF3, LORICRIN, LOXHD1, LRG1, LRGUK, LRRC61, LRRIQ4, LRRTM1, LRTM3, LYZL6, MAGEA2B, MCEE, MEIS2,
MGAM, MGP, MLN, MOV10L1, MPP4, MRLN, MROH5, MSANTD3, MUTYH, MYC, N4BP3, NAA10, NANOS2, NKX6-1, NME8, NRGN, NUTM2A, NUTM2D, OCSTAMP, OLAH, OR2B6, OR6B1, OR7D2, OR8D4, OXGR1,
P2RY13, PCDHB9, PCDHGB2, PCDHGB3, PGAM4, PITX2, PLA2G10, PLVAP, PNLIPRP2, POF1B, PPAT, PRR29, PSAP, PSMB2, PTPRC, PTPRH, RAMP1, RANBP3L, RBM24, RIC1, RIMBP2, RIN1, RNASE9, RNF227, RNF39,
ROGDI, RPA4, RPUSD1, RS1, RSPH10B2, RTL8A, S100A14, S100A9, S100Z, SAMD11, SCN10A, SCN2B, SEPTIN12, SERPINB6, SH2D7, SH3TC2, SHQ1, SIAH3, SLC22A13, SLC22A9, SLC25A2, SLC25A39, SLC26A9, SLC2A5, SLCO1C1,
SMIM45, SMIM47, SMIM5, SMPD1, SNIP1, SOAT2, SOSTDC1, SOX14, SPI1, SPOCK2, SREK1, SSTR3, SSTR4, SULT1B1, TAF9, TAS1R3, TBX20, TEAD3, TEX53, TM4SF19, TMEM176B, TMEM196, TMEM225B, TMEM88, TMOD4,
TNS4, TPRX1, TRIM50, TRPC5OS, TRPM1, TRPV6, TTC16, TTLL2, TXNDC8, UBE2S, UNC50, VAMP3, VARS1, VMO1, VXN, WEE2, ZBTB16, ZBTB42, ZC3H10, ZG16B, ZGLP1, ZIC4, ZNF366

Silenced gene: FNBP1
